Organism: Homo sapiens
Source: Enrichr library LINCS L1000 Chem Pert
Set type: genes differentially expressed after treatment with a drug or compound
Resource: https://clue.io/

Up-regulated or higher (66):
ADGRG1 AOX1 ARHGAP12 ASB4 ASXL2 ATP11B BEX4 BRD3OS BTBD2 C2CD5 CAPZA2 CASKIN2 CCDC30 CCHCR1 CLCNKB CPSF4 CREB3L1 CXCR5 CYP1A2 CYTH1 DCAF11 DPYSL4 ELOVL6 EPOR FOXM1
FSD1 GCLC GMFB GNG5 HNRNPH2 IFT122 ITGA4 ITGB1BP1 KBTBD11 KCND3 KCTD14 KIF17 KIR3DX1 KLHL9 KRIT1 MAPK1IP1L MARS1 MLEC MYO1F NALF2 NPDC1 NPEPL1 NPHP4 NUP214 OGT
PARD3 PIGF PKLR PLPBP PPP2R5D PTMA RBM48 REEP4 SRCAP TAFAZZIN TBC1D1 TGM1 TRIM13 UBR7 YIPF1 YME1L1

Down-regulated or lower (59):
APMAP, ACSBG1, CPS1-IT1, CLDN7, GNG11, CALCB, GRWD1, SEC61A2, CGRRF1, DPY19L4, AKR1C1, SSBP2, BBLN, EIF2S2, FKBP14, BCLAF1, HESX1, DOCK6, LYRM1, ASMTL, BLOC1S1, FAM149B1, COL8A1, ATXN7L1, DOCK5,
HCG4, APOL5, HOMER2, EPCIP, DNAH17, BLVRB, CENPM, CEBPE, DHRS2, CMAS, BLK, NR3C1, CASP10, CPS1, CHPF2, SH3BP5, NOP14-AS1, CLTA, CD69, BLNK, F7, SESN1, CDC14B, BABAM2, CEP85,
CIAO1, CIB2, FAM53B, CFAP298, PTK2B, CSNK1A1, SNTB2, HCG4B, SGCB

Set: CPC004 HCC515 6H-ritanserin-10.0
